# CPC007 MCF7 24H-BRD-K39345836-10.0

Organism: Homo sapiens
Source: Enrichr library LINCS L1000 Chem Pert
Set type: genes differentially expressed after treatment with a drug or compound
Resource: https://clue.io/

Up-regulated or higher (76):
USP14, CCL5, ALDH3A1, BBIP1, SMC1A, AGPAT2, METTL4, DHRS2, CRELD1, CD47, CGGBP1, RAC2, CYP2W1, ALG12, SYNGR3, CREB1, GYS1, EHMT1, OR10J1, XPNPEP2, SH3BP5, BTN3A3, CACYBP, ABCA1, ALDH3A2,
MBNL2, MELK, BFAR, AMZ2, ABAT, ASB4, CHN2, TFDP2, PTK2B, BNC2, APOB, CDHR1, MISP, CACNA1I, APBB2, CEBPE, ESR1, ERLIN1, CLN3, ANKRA2, C11ORF48, B3GALT1, CD81, CD40, CASKIN2,
EP300, CTNND1, ERAP1, CTSS, LOC100170939, LYRM1, ZNF148, ADRB3, ERGIC3, DDX18, RPAP1, KCND3, LOXL1, ALDOB, COL8A1, DVL3, TMEM258, PROS1, AMT, CENPS, PCCB, INAVA, ANKRD12, HHEX, NOC2L,
HDC

Down-regulated or lower (48):
AAK1, ALDH9A1, ALDOA, ANXA11, ARL6IP4, ASMT, ATP2A3, ATP6V0E1, BABAM2, BBLN, BIRC5, BRD3OS, CASP10, CCDC30, CCNC, CD163, CDC14B, CHCHD7, CLEC1B, DBP, DFFB, DPP4, DUSP3, DYNLL1, ETAA1,
FBLN2, GABBR2, GAPDH, GPR161, HAX1, IGF2R, IGFALS, IKBKB, IKBKE, KCND3, LHCGR, LSM14A, MARS1, MIF, MIR9-1HG, NET1, NHLRC2, PAGR1, PDE4DIP, PPP1R7, PTPRF, QKI, WIPF2
